BRD-K69393995
Homo sapiens, Harmonizome dataset LINCS L1000 CMAP Chemical Perturbation Consensus Signatures

Set type: small molecule perturbation
Association: gene-small molecule associations by differential expression of gene following small molecule perturbation
Measurement: gene expression by L1000 assay

Increased expression (164):
TOPBP1, ZNF318, SNRNP35, TRIM68, TIMP1, RPA1, SOCS3, DCAF8, STAT4, ZNF45, VAMP4, PPIE, RCAN2, ERCC5, CSTF1, IFT70A, RAE1, CXCL2, ZNF329, MXRA5, TRMT1L, CCL4, APEX2, LEPR, RACGAP1,
PHF8, ZNF672, LCMT2, BAZ2B, NCBP3, CACNA1A, PIK3CB, S100A13, APPL1, DCUN1D1, RRP8, E2F3, KAT7, HMGCL, TFPI, NSD1, RPS6KC1, PLA1A, CRTAP, ASB8, HMGN3, FZD10, TCEAL4, SACM1L, CPSF4,
FAM204A, C2orf42, ZNF532, CFB, FOXM1, PPP1R8, CRTAC1, RESF1, SPATA20, LRRC47, NNMT, S100PBP, ZNF764, SERPINB6, BRINP1, VDAC3, APPBP2, WWP2, ACKR4, NUDCD3, OGFOD3, TRAPPC11, ZNF180, KLHDC2, PCMT1,
PIGV, BTBD7, RABGGTA, MAP3K5, C1GALT1, PYHIN1, NYNRIN, VPS41, SGCD, TCEA2, LCN2, TSC22D1, SETD1B, ALG6, MLPH, SAMM50, ZNF223, CRTC3, VPS50, GPKOW, IRF2, DPF2, RETREG2, PTHLH, ECT2,
DDX6, IGFBP6, FTH1, SLC25A16, FOXA1, ZNF606, GOLGA1, TNIP3, KAT2B, LY75, PRR14L, FANCG, PPM1H, DNALI1, GPR17, DNTTIP2, HARS2, SIX2, LIFR, MUC1, ORAI3, DNAJC13, MYT1, MRPL20, RSAD1,
ZBED5, TBC1D5, FBLN1, GRIA3, CTCF, C1R, PSG1, PIR, ZNF268, NDUFS6, PF4V1, MAP3K4, ZFP64, EDC4, WDR13, SIM1, MCM6, METTL18, ZNF287, MANEA, PATZ1, MAP3K6, E4F1, ZBTB22, AIM2,
OLFML1, AP3M2, ARHGEF12, MAGI2, TEC, USP48, CEL, ERMAP, TRMT5, ZDHHC4, ZWINT, VIPAS39, ADD1, CYP2B6

Decreased expression (208):
ME2, PDE8A, GRK2, CHRNA5, ACLY, TXNL4A, BEST2, OAZ1, RAB1A, SRSF1, SGPP1, ELAVL1, PAWR, TOM1L2, SIX6, CYP46A1, HSD3B2, ZBTB35, TRIM25, TRAM1, CBX4, PILRA, SRSF10, ACP1, MSI1,
DUSP1, BTNL3, ZNF207, GRPEL1, GLI1, CASZ1, ITGA6, PCBP3, DSTN, VAV2, EFNB1, SNAI1, FDX1, UTRN, AQP8, GUCA2A, VIL1, NFYA, LILRB1, ABHD17B, MAP3K2, KLK1, YBX3, AZIN1, HNRNPK,
PPP5C, YIPF5, TRA2A, AASS, ZC3H15, NEUROD6, PLIN3, LINC01260, POLR2J2, FLNB, FSHB, DNTT, CANX, CHRNA3, IDH3A, ABTB2, RSL24D1, AP1S1, SEMA3G, BOK, HSP90AA1, CHD1, CHP2, GLUD2, HP1BP3,
TACR2, SLC10A2, CCNC, CAMK2A, SNRPB, GLRX3, MAP3K13, AGPAT5, ID2, EHD4, TRPM6, BCAT1, DENND6B, RCC1, RNASEH1, IKZF5, CYB5A, CD99, CDC37, GUCA2B, B3GNT3, REM1, CLDN15, WNT10B, PCSK6,
CTSE, OSTF1, AK2, PTCRA, B3GNT2, CSDC2, LY6H, MAPK8, RAB5C, WWC2, TMEM59L, TMEM230, NCBP1, MZB1, UBE2H, EML4, EIF5A, KDM4B, BRD7P3, SMAD4, IGSF1, LSM14B, GART, PLP1, EIF2S3,
FNTB, ATOH1, KMT5A, AGPS, ARHGEF10, OPRL1, RC3H2, ELF1, PRNP, FCGRT, CACTIN, CEBPE, ANXA5, ERF, GINS4, EDEM1, PGM5, GJC2, CA7, UNC5B, SIGLEC5, KCNJ5, DHCR7, ARRB2, NPAP1,
SULT4A1, SLC16A1, SNN, AGPAT3, IFT57, HSPE1, OVOL1, STAT3, ST6GALNAC4, GSTM2, ETFA, PROC, HSPA4, MS4A12, ANKFY1, N4BP3, HDGFL3, RNFT1, PDSS1, INSL5, NHERF4, RBM39, TFG, DDX51, SARDH,
AP1S2, RAB32, LARGE1, GSTM1, PPIB, YME1L1, ATF4, GORASP2, DCAKD, SPTBN1, STAT2, ATP5F1C, TSPAN6, NOP14-AS1, RFC2, P4HB, FABP2, INTS13, KCNA2, FER, OXA1L, TCEAL9, LIPE, PPARA, XRCC4,
SAMD4B, UBE2G2, TESC, RPE, RETN, MYH9, KCNQ3, TAF4B
